LJP008 PC3 24H-epigallocatechin-0.12
Homo sapiens, Enrichr library LINCS L1000 Chem Pert

Set type: genes differentially expressed after treatment with a drug or compound
Resource: https://clue.io/

Up-regulated or higher (28):
ADGRA3, ANXA3, AOPEP, APOA2, AREG, CKB, CLNS1A, COCH, CYP4B1, DHCR7, DSP, EBP, F2RL1, GLUL, JAG1, LAPTM4B, LY6D, MXRA7, PERP, RAB38, RBP4, RCAN1, RPS5, S100A2, SFN,
SIRT3, TGFBR2, TUBB2A

Down-regulated or lower (42):
ABCA8 ABCC3 ADGRL2 APOC1 AQP9 BAX BHLHE41 CANT1 CCR2 COXFA4L2 CPE DIPK1A DNAJA3 DNAJC7 GLA HOPX IPO13 JCHAIN LYZ MAP3K7CL MBOAT7 MDK MNDA MS4A6A MYBL1
MYH11 NIBAN1 NOL3 P3H2 PDCD6 PPP1R3C RTN1 S100A12 SLC16A1 SLC16A3 SPOCK1 TCTN1 TFPI TMEM176B TRD UCHL1 ZNF589
